Organism: Homo sapiens
Source: Enrichr library LINCS L1000 Chem Pert
Set type: genes differentially expressed after treatment with a drug or compound
Resource: https://clue.io/

Up-regulated or higher (56):
ACTL7A, ADA, ADRA2B, APOBEC3A, APOBEC3B, ARFIP1, ARHGAP15, ARID5B, BEX4, BIRC5, BTBD2, C11orf71, CACNG4, CACNG5, CAPN10, CASP1, CCDC25, CCDC59, CCT8, CENPS, CHMP4A, CYP1A2, CYTH1, DEFB1, DLGAP2,
EDA, EEF1D, ERG, FOXC2, GINS3, IFT122, IFT74, IFT81, IL16, IL6ST, INPP5B, IPO7, ITPKC, ITPR2, KLK2, LAP3, LEPR, LGI1, MAP7D1, NALF2, NPAS2, NPFFR1, OR1D2, PCM1, PDIA5,
PPP3CB, PRCP, RNH1, SPATA6, TRIM13, ZWILCH

Down-regulated or lower (38):
- ACSBG1 (acyl-CoA synthetase bubblegum family member 1)
- ADAMTS2 (ADAM metallopeptidase with thrombospondin type 1 motif 2)
- AMACR (alpha-methylacyl-CoA racemase)
- ATP2C1 (ATPase secretory pathway Ca2+ transporting 1)
- B3GALT1 (beta-1,3-galactosyltransferase 1)
- BAHD1 (bromo adjacent homology domain containing 1)
- BHLHE40 (basic helix-loop-helix family member e40)
- BIRC7 (baculoviral IAP repeat containing 7)
- CACNA1G (calcium voltage-gated channel subunit alpha1 G)
- CARMIL1 (capping protein regulator and myosin 1 linker 1)
- CCDC121 (coiled-coil domain containing 121)
- COL4A3 (collagen type IV alpha 3 chain)
- CTBP2 (C-terminal binding protein 2)
- DPY19L2P2 (DPY19L2 pseudogene 2)
- E2F2 (E2F transcription factor 2)
- ERAP1 (endoplasmic reticulum aminopeptidase 1)
- FAM149B1 (family with sequence similarity 149 member B1)
- FGA (fibrinogen alpha chain)
- FUT7 (fucosyltransferase 7)
- GNG13 (G protein subunit gamma 13)
- GRN (granulin precursor)
- GYG2 (glycogenin 2)
- HFE (homeostatic iron regulator)
- IKBKB (inhibitor of nuclear factor kappa B kinase subunit beta)
- IKBKE (inhibitor of nuclear factor kappa B kinase subunit epsilon)
- KNOP1 (lysine rich nucleolar protein 1)
- MDN1 (midasin AAA ATPase 1)
- MELK (maternal embryonic leucine zipper kinase)
- NAV2 (neuron navigator 2)
- NRIP3 (nuclear receptor interacting protein 3)
- OXSM (3-oxoacyl-ACP synthase, mitochondrial)
- PAN2 (poly(A) specific ribonuclease subunit PAN2)
- PRPF18 (pre-mRNA processing factor 18)
- SH3BP5 (SH3 domain binding protein 5)
- SPAG7 (sperm associated antigen 7)
- TFAP2A (transcription factor AP-2 alpha)
- TFDP1 (transcription factor Dp-1)
- XBP1 (X-box binding protein 1)

Gene list: CPC002 HCC515 6H-beclomethasone dipropionate-10.0
